Organism: Homo sapiens
Source: Harmonizome dataset CM4AI KOLF21J CRISPRi Gene Perturbation Atlas
Set type: gene perturbation
Association: gene-gene perturbation associations by differential expression of gene A following perturbation of gene B
Measurement: gene expression by RNA-seq

Increased expression (290):
ZBTB16 AKR7L COLEC10 SCG2 HPCAL4 SERPINA10 SLC46A2 BSND TMEM176B TMEM176A MUC6 GLUD2 EPPIN TMEM151A CDKN2B RFESD FAM167A CFAP99 TLE6 TMEM229B OR2A7 FPR2 FAM3D TBX22 ZNF99
SLC22A14 TAS2R3 LAPTM5 VCX2 NAPSA LRRD1 GJB5 RAP2A CRX CRIP2 F2 TMEM82 PLK5 IFI6 GMNC NPIPA5 OR51T1 RUMY4 STOML1 B3GNT3 SULT6B1 GALR2 KCNE2 COX17 KCNJ9
APOA2 PLCH2 OLIG3 MEI1 SIGLEC7 GABRA4 TNFSF10 SLC39A5 BIRC3 CA9 DRP2 ASCC1 PRODH PTCHD4 LOC124906892 NECTIN4 IRAG2 YIPF7 HPSE CMA1 STX11 MLN TBC1D3B ANO3 PROX1
IFIT1B ADRB3 C10orf53 ZNF441 LOC112694756 SMIM38 LOC107986837 CSNK2A2IP SPMIP9 CPNE8-AS1 H2BC12L SMIM35 ATP5MGL GARIN1A CCDC190 WDR97 CPLANE2 CABCOCO1 TESMIN BBOF1 LY6H LY6K TMEM179 INSRR MYOT
GZMM TPTE MSX1 CTU1 TMEM236 MEOX1 PRRG4 THPO CCR6 TNFRSF19 NXPE4 TACR2 ARHGAP15 BST1 HTR3E ARL14EPL GATA4 UBE2QL1 CYCS MROH5 CSF1 WDR93 PMP22 GPR83 ZAR1L
ARMC12 TRIP10 NXPE1 TAGAP KLK11 CMTM5 KLK14 MRPL10 P2RX7 DES P2RX2 CABP7 DACT3 EBF3 ANKS4B SERPIND1 IL12A NGDN PENK GH2 PLGLB2 ANKRD33 TBC1D28 CLIC5 ALDH5A1
ITGA10 KLK9 DMTN UPK1A THBD GRIN3B HSPA1L NOX3 DUOX2 LMOD2 HMGCS2 NUPR1 SLC52A1 MUCL1 FAM177B ABTB1 AKNAD1 KRT222 CTAGE9 SLC13A5 OPRK1 YEATS2 ADGRA1 KCNS2 BTNL3
CERK CHI3L2 CCDC184 CCDC186 QNG1 PCDHGA7 CTSS SP6 NRSN1 FXYD2 RDH16 PPP5C LKAAEAR1 MS4A12 ICAM5 GALNT5 ADRA2B LPA LANCL3 CYP4B1 RNASE9 MYL4 MYL7 BTG4 FAM181B
RNF39 LOC105378220 ITIH6 EVPL SRD5A2 LIF NKD2 KCNK15 SMPD1 FAIM2 HPCA KCNH3 EFCC1 TUBAL3 PIK3R6 ORM2 LOXHD1 CISH LAMP3 FBN3 PATE3 IGDCC3 PATE1 TAS2R46 ADAM21
PF4V1 LMX1B MEPE CYP3A43 ACAN ALLC KCNA5 LY6G5C PCSK1 CFAP54 TMEM237 IDO2 FBXO21 PLPP6 NEURL1 MTPAP POLR2I SIK1 LTBP2 HARS2 SPTSSA STAT3 RNF214 HS3ST4 TRIM28
EPN2 CRYBB1 PTPN13 CHKA POU2F1 ZNF462 KDM2A PLAUR MT1E PTPN5 MALRD1 INSIG1 CLPP MRPL35 SLC25A15 C5orf24 C1orf115 ACAA1 ASPH GLCE SLC6A6 GRIK2 NADK2 SPG7 CKB
NRBF2 PTP4A3 PIM1 HAPSTR1 NR1H2 HAVCR2 AMBRA1 CTDSPL2 PURA PNISR PIM3 NDUFA1 NOTCH2 B3GNT2 VPS25

Decreased expression (136):
- CCNP (cyclin P)
- KCNJ1 (potassium inwardly rectifying channel subfamily J member 1)
- SLC16A8 (solute carrier family 16 member 8)
- SFXN3 (sideroflexin 3)
- PTGER4 (prostaglandin E receptor 4)
- TFR2 (transferrin receptor 2)
- HIPK3 (homeodomain interacting protein kinase 3)
- OSMR (oncostatin M receptor)
- ZNF804B (zinc finger protein 804B)
- EXOC7 (exocyst complex component 7)
- ARID5A (AT-rich interaction domain 5A)
- HES7 (hes family bHLH transcription factor 7)
- ASTE1 (asteroid structure-specific endonuclease 1)
- TBL3 (transducin beta like 3)
- SGK2 (serum/glucocorticoid regulated kinase 2)
- CLHC1 (clathrin heavy chain linker domain containing 1)
- SYTL4 (synaptotagmin like 4)
- THRAP3 (thyroid hormone receptor associated protein 3)
- IRAK2 (interleukin 1 receptor associated kinase 2)
- ELMO3 (engulfment and cell motility 3)
- CATSPERZ (catsper channel auxiliary subunit zeta)
- GBA1 (glucosylceramidase beta 1)
- ERVW-1 (endogenous retrovirus group W member 1, envelope)
- FAIM (Fas apoptotic inhibitory molecule)
- RAB36 (RAB36, member RAS oncogene family)
- SCART1 (scavenger receptor family member expressed on T cells 1)
- A2M (alpha-2-macroglobulin)
- TLR5 (toll like receptor 5)
- FOSL2 (FOS like 2, AP-1 transcription factor subunit)
- PRB2 (proline rich protein BstNI subfamily 2)
- PCDHA6 (protocadherin alpha 6)
- PCDHA1 (protocadherin alpha 1)
- SPMIP4 (sperm microtubule inner protein 4)
- ANGPT4 (angiopoietin 4)
- PIGZ (phosphatidylinositol glycan anchor biosynthesis class Z (Gwada blood group))
- PLEKHG4 (pleckstrin homology and RhoGEF domain containing G4)
- ARL6IP4 (ARF like GTPase 6 interacting protein 4)
- C1QTNF7 (C1q and TNF related 7)
- ACSBG2 (acyl-CoA synthetase bubblegum family member 2)
- SLC38A5 (solute carrier family 38 member 5)
- MRPS23 (mitochondrial ribosomal protein S23)
- WIF1 (Wnt inhibitory factor 1)
- TSPAN10 (tetraspanin 10)
- SLTM (SAFB like transcription modulator)
- DNAH10 (dynein axonemal heavy chain 10)
- OR2F1 (olfactory receptor family 2 subfamily F member 1)
- HCLS1 (hematopoietic cell-specific Lyn substrate 1)
- SRD5A1 (steroid 5 alpha-reductase 1)
- SKP2 (S-phase kinase associated protein 2)
- ENO3 (enolase 3)
- OAZ3 (ornithine decarboxylase antizyme 3)
- CRTAC1 (cartilage acidic protein 1)
- ATP10A (ATPase phospholipid transporting 10A (putative))
- CCDC78 (coiled-coil domain containing 78)
- KIF25 (kinesin family member 25)
- ARID2 (AT-rich interaction domain 2)
- CSNK1D (casein kinase 1 delta)
- RFX3 (regulatory factor X3)
- FIP1L1 (factor interacting with PAPOLA and CPSF1)
- PRMT3 (protein arginine methyltransferase 3)
- RUVBL1 (RuvB like AAA ATPase 1)
- TMEM130 (transmembrane protein 130)
- PPFIA4 (PPFI scaffold protein A4)
- ATP5IF1 (ATP synthase inhibitory factor subunit 1)
- RHOF (ras homolog family member F, filopodia associated)
- ANGPT1 (angiopoietin 1)
- HSPB8 (heat shock protein family B (small) member 8)
- FOXL2 (forkhead box L2)
- CD200R1 (CD200 receptor 1)
- RNPEPL1 (arginyl aminopeptidase like 1)
- PRELID2 (PRELI domain containing 2)
- ADCY1 (adenylate cyclase 1)
- ADHFE1 (alcohol dehydrogenase iron containing 1)
- MAP2K1 (mitogen-activated protein kinase kinase 1)
- CDC25B (cell division cycle 25B)
- TONSL (tonsoku like, DNA repair protein)
- OSBPL8 (oxysterol binding protein like 8)
- GRTP1 (growth hormone regulated TBC protein 1)
- EML2 (EMAP like 2)
- ATR (ATR checkpoint kinase)
- BMI1 (BMI1 proto-oncogene, polycomb ring finger)
- DIPK2A (divergent protein kinase domain 2A)
- METTL9 (methyltransferase 9, His-X-His N1(pi)-histidine)
- PCLO (piccolo presynaptic cytomatrix protein)
- AKR1B1 (aldo-keto reductase family 1 member B)
- MORF4L2 (mortality factor 4 like 2)
- RAB3B (RAB3B, member RAS oncogene family)
- CWC22 (CWC22 spliceosome associated protein)
- OLFM1 (olfactomedin 1)
- ASAP2 (ArfGAP with SH3 domain, ankyrin repeat and PH domain 2)
- LRRTM4 (leucine rich repeat transmembrane neuronal 4)
- PAXBP1 (PAX3 and PAX7 binding protein 1)
- SYTL1 (synaptotagmin like 1)
- CILP2 (cartilage intermediate layer protein 2)
- PCOLCE (procollagen C-endopeptidase enhancer)
- SIRT6 (sirtuin 6)
- TULP1 (TUB like protein 1)
- ZFYVE19 (zinc finger FYVE-type containing 19)
- SETD9 (SET domain containing 9)
- ANKRD18B (ankyrin repeat domain 18B)
- NALCN (sodium leak channel, non-selective)
- DERL3 (derlin 3)
- KMT2E (lysine methyltransferase 2E (inactive))
- LRFN1 (leucine rich repeat and fibronectin type III domain containing 1)
- DNAJB5 (DnaJ heat shock protein family (Hsp40) member B5)
- NOL10 (nucleolar protein 10)
- DPF1 (double PHD fingers 1)
- SSRP1 (structure specific recognition protein 1)
- TADA1 (transcriptional adaptor 1)
- RARA (retinoic acid receptor alpha)
- PIP5K1B (phosphatidylinositol-4-phosphate 5-kinase type 1 beta)
- PIP4K2B (phosphatidylinositol-5-phosphate 4-kinase type 2 beta)
- COCH (cochlin)
- FARSA (phenylalanyl-tRNA synthetase subunit alpha)
- MTMR6 (myotubularin related protein 6)
- MTMR4 (myotubularin related protein 4)
- ABCD1 (ATP binding cassette subfamily D member 1)
- ZNF618 (zinc finger protein 618)
- LEMD1 (LEM domain containing 1)
- DNM1 (dynamin 1)
- ANKHD1 (ankyrin repeat and KH domain containing 1)
- MAPK10 (mitogen-activated protein kinase 10)
- ITGA2 (integrin subunit alpha 2)
- SLC4A10 (solute carrier family 4 member 10)
- EPB41 (erythrocyte membrane protein band 4.1)
- CDC42BPG (CDC42 binding protein kinase gamma)
- DENND6B (DENN domain containing 6B)
- PNMT (phenylethanolamine N-methyltransferase)
- OVCH2 (ovochymase 2)
- ZNF629 (zinc finger protein 629)
- C1R (complement C1r)
- TARS2 (threonyl-tRNA synthetase 2, mitochondrial)
- GAB3 (GRB2 associated binding protein 3)
- HIPK4 (homeodomain interacting protein kinase 4)
- PIRT (phosphoinositide interacting regulator of transient receptor potential channels)
- CTSK (cathepsin K)

Gene set: CFAP68
cilia and flagella associated protein 68 (NCBI Entrez Gene Database, 64776)
